# CPD002 PC3 24H-oxibendazole-10.0

Organism: Homo sapiens
Source: Enrichr library LINCS L1000 Chem Pert
Set type: genes differentially expressed after treatment with a drug or compound
Resource: https://clue.io/

Up-regulated or higher (74):
- ABCD3 (ATP binding cassette subfamily D member 3)
- ACTL8 (actin like 8)
- ADAM17 (ADAM metallopeptidase domain 17)
- ANO1 (anoctamin 1)
- ANO2 (anoctamin 2)
- ANXA11 (annexin A11)
- AP3S2 (adaptor related protein complex 3 subunit sigma 2)
- APAF1 (apoptotic peptidase activating factor 1)
- APOE (apolipoprotein E)
- ARHGEF2 (Rho/Rac guanine nucleotide exchange factor 2)
- ARIH2 (ariadne RBR E3 ubiquitin protein ligase 2)
- ATP2B1 (ATPase plasma membrane Ca2+ transporting 1)
- BLNK (B cell linker)
- BLOC1S1 (biogenesis of lysosomal organelles complex 1 subunit 1)
- BRD4 (bromodomain containing 4)
- C2CD2 (C2 calcium dependent domain containing 2)
- CACNA2D2 (calcium voltage-gated channel auxiliary subunit alpha2delta 2)
- CEP104 (centrosomal protein 104)
- CHRNA4 (cholinergic receptor nicotinic alpha 4 subunit)
- CIDEB (cell death inducing DFFA like effector b)
- CITED2 (Cbp/p300 interacting transactivator with ED-rich tail 2)
- CRLF2 (cytokine receptor like factor 2)
- CROCC (ciliary rootlet coiled-coil, rootletin)
- CSNK1G1 (casein kinase 1 gamma 1)
- CTBP2 (C-terminal binding protein 2)
- CUL3 (cullin 3)
- CYB5B (cytochrome b5 type B)
- DCT (dopachrome tautomerase)
- DDX3Y (DEAD-box helicase 3 Y-linked)
- DKFZP434A062 (uncharacterized LOC26102)
- DRAM1 (DNA damage regulated autophagy modulator 1)
- EMC7 (ER membrane protein complex subunit 7)
- FAM50A (family with sequence similarity 50 member A)
- FFAR2 (free fatty acid receptor 2)
- FOSL2 (FOS like 2, AP-1 transcription factor subunit)
- GAA (alpha glucosidase)
- GAPDH (glyceraldehyde-3-phosphate dehydrogenase)
- GNL3L (G protein nucleolar 3 like)
- HESX1 (HESX homeobox 1)
- HOMER2 (homer scaffold protein 2)
- HRC (histidine rich calcium binding protein)
- HTATSF1 (HIV-1 Tat specific factor 1)
- IDS (iduronate 2-sulfatase)
- IGHM (immunoglobulin heavy constant mu)
- ITGB2 (integrin subunit beta 2)
- ITGB5 (integrin subunit beta 5)
- LAMP5 (lysosome associated membrane protein 5)
- LOC339290
- MAP4K5 (mitogen-activated protein kinase kinase kinase kinase 5)
- NRL (neural retina leucine zipper)
- OXCT1 (3-oxoacid CoA-transferase 1)
- PHKB (phosphorylase kinase regulatory subunit beta)
- PKLR (pyruvate kinase L/R)
- PLXNA1 (plexin A1)
- PRC1 (protein regulator of cytokinesis 1)
- PRPF18 (pre-mRNA processing factor 18)
- PTBP2 (polypyrimidine tract binding protein 2)
- PTPN21 (protein tyrosine phosphatase non-receptor type 21)
- RGS5 (regulator of G protein signaling 5)
- RPN1 (ribophorin I)
- SIKE1 (suppressor of IKBKE 1)
- SMYD3 (SET and MYND domain containing 3)
- SOX11 (SRY-box transcription factor 11)
- TAF10 (TATA-box binding protein associated factor 10)
- TAOK2 (TAO kinase 2)
- TBC1D1 (TBC1 domain family member 1)
- TCF20 (transcription factor 20)
- TEAD3 (TEA domain transcription factor 3)
- TFDP1 (transcription factor Dp-1)
- TSKU (tsukushi, small leucine rich proteoglycan)
- UBQLN2 (ubiquilin 2)
- VIPAS39 (VPS33B interacting protein, apical-basolateral polarity regulator, spe-39 homolog)
- WNT7A (Wnt family member 7A)
- WSB2 (WD repeat and SOCS box containing 2)

Down-regulated or lower (101):
ABCA1 ABCE1 ADAMTS8 ADGRE3 AFF1 AKR1C1 AKTIP ALDH9A1 ALDOA ANK2 ANKRD12 ANO10 APC2 ARID1A ASS1 ATP6V1A ATP6V1F AXIN1 BBLN BBOX1 BLK BMP15 BNC2 C14orf93 CA4
CAB39 CACNB2 CASKIN2 CCL18 CD81 CDKN1A CEND1 CEP68 CEP97 CHRNA4 CLCNKB CLEC1B CLN3 CLTC CLU CNOT4 COL8A1 COX7A2 COX7B CRB1 CYLC1 CYSLTR2 DHRS2 DHX9 DLEC1
DNASE2 DPM3 DPYD DPYSL4 DR1 DTX2 DUSP3 EHD2 ENSA EP300 EPS15 ERC2-IT1 ERGIC3 ETF1 H2BC8 HAND2 HDAC6 HEMK1 HFE HHEX HK1 HLTF HMOX1 IGFBP1 IGFBP2
IKBKE IL13RA1 IL27RA LSR MBNL2 MIA2 MYDGF NAV2 NOC2L PDIA6 PLSCR1 PPP1CA PRKACA PSMA7 PSMC6 PVRIG RAI14 REEP5 RPAP1 RUVBL1 SHTN1 SIRT5 SYPL1 TDRD3 TM9SF1
TM9SF3
